# Kdm6A Disease Promoting Autoimmune GSE121703 1

Organism: Mus musculus
Source: Enrichr library RNAseq Automatic GEO Signatures Mouse
Set type: genes differentially expressed between conditions of a GEO RNA-seq study

Up-regulated or higher (250):
Aqp3, Adgrg7, Slfn3, Katnb1, Mtmr1, Vangl2, Nherf2, Gm33707, Spock2, Anpep, Ifitm1, Slc29a1, Gdf11, Gnb4, Gaa, Dip2c, Nrn1, Ank, Zwint, Xdh, Vopp1, Gprasp2, Nr3c2, Prlr, Aacs,
Stau2, Arhgef12, Sla2, Gm14984, Tlr3, Marchf8, Lrrk1, Trp53bp1, Bag2, Pabpc4, Klrk1, Dpysl2, Klrd1, Oas1a, Klra5, St6galnac4, Ugdh, Ptp4a3, Syde2, Sprn, Arap3, Ybx3, Kctd12b, Atp11a, Tmprss6,
Ifitm3, Smyd2, Bcl2, Hs3st3a1, Clstn1, Ajuba, Lratd2, Xcl1, Rnf43, Fam217b, Klra13-ps, TAZ, Ccl5, Ppargc1a, Zc3h7b, Ccdc88a, Amigo2, Cracdl, Olfm1, Gas7, Klri1, Pcdh19, Pter, Tnfsfm13, Tnfsf10,
Tspoap1, Afdn, Grp, Nbas, Slc28a2, Ephb6, Arg1, Nhsl1, Cntnap1, Klhl4, Cpq, Flcn, Gm3739, Trgc4, Sh3bgrl3, Tmem59l, Dipk1b, Lgalsl, Il4ra, Mocos, Klri2, Klrg1, Mbnl1, Pogk, Snx25,
Slc38a1, Chst14, Mgmt, Ctsw, 1700025G04Rik, Gabarapl1, Mmp14, Ifitm2, Ccr1, Ndrg4, Gpr137b, Cdk6, Prrt2, Il2rb, Smim24, Ncald, Sec24d, Arhgap21, Prrg4, Ikzf2, Klrb1c, Klra9, Sidt1, Cers4, Cdc42bpb,
Scart2, Sos2, Gria3, Sipa1, Aldh5a1, Stab2, Slc39a6, Tjp2, Klrc2, Rrp12, Klra3, Map2, Nlrc3, Klra6, Mast4, Palld, Kcnf1, Maged1, Styk1, Trgc2, Adgrl2, Tbx21, Alox8, Slc75a1, Kctd15,
Heatr9, Klra7, Cbx6, Zfp398, Gda, AIM1, Oasl1, Trgv2, Arap1, Spry2, Arel1, RP23-145I16.3, Bbc3, Mboat7, Golm2, Inpp4b, Trps1, Man2a1, Oxr1, Bbx, Lrrc3b, Hsf4, Gm5124, C1qtnf6, Prrc1,
Kdm4d, Me1, Fam174b, Zfp53, Sdc3, Itm2a, Cdca7l, Gm8108, Crtam, Nlgn2, Tacc1, 6430571L13Rik, Sox4, Ppp3ca, Ifi44, Ccr10, Pea15a, Zfp768, Ube2e3, Med22, Dmrta1, Nr3c1, Itprid2, Amd-ps3, Usp11,
Ttc3, Tanc2, Glis3, Nkg7, Eomes, Zfp608, Mansc1, Igf2, Tasl, Scamp1, Casz1, Birc2, Kcnq5, Creb3l2, Vwa5a, Myo6, Sec11c, Dip2a, Gpr15, Kifc3, Csgalnact1, Klrc1, Fat4, Phka1, Armc7,
Tmtc2, Amph, Id3, C1ql3, Gnaq, Usp5, Slc35h1, Nedd4, Zfp827, Slc11a2, Klk8, Samd3, Ifitm10, Chsy1, Klra1, Dnaja4, Armcx4, Tbkbp1, Megf9, Nrp2, Sh2d2a, Arxes2, Klre1, Tnfaip1, Ppip5k2

Down-regulated or lower (250):
Rfx2, Izumo1r, Rasl11b, Ckb, Rab3ip, Chd7, Fntb, Itga6, Ier2, Ldlrap1, Emilin1, Gtf2i, Smg1, Tesc, She, Ndrg3, Ampd1, Tbc1d30, Kif1b, Iffo2, F2rl1, Dnaaf5, Fam114a1, Pgap6, Cnga1,
1700056E22Rik, Irak3, Thada, Gm9843, Synpo, Ranbp9, Fbxo17, Gabrr2, Cd101, Slc30a4, Gucd1, Ifnar1, Bicdl1, Cd55, Rgs10, Padi3, Pgpep1l, Lrrc75b, Art4, Col11a2, E2f2, Stk10, Shld1, Nfatc2, Usp28,
Abhd15, Nxpe3, Gclm, Foxq1, Wdr12, Agfg2, Sgk1, P2rx7, G430095P16Rik, Iqgap2, Chil5, Usp3, Slc6a19, Inf2, Ppm1l, Scg5, Lrig1, Tnfrsf25, Lrp12, Sertad1, Clcf1, Atp11b, Fam169b, Itgb7, Susd3,
Acp5, Arc, Fry, Ubxn11, Rrad, Ripor3, Syt11, Sugt1, Amz1, Crtc3, Pdlim1, Dennd2d, Cxcl10, Clstn3, Kcnj16, Rcsd1, Rps13-ps4, Sting1, Cpm, Tbc1d14, Abcb9, Emp3, Cd9, Ap3m2, Krt83,
Cdk19, Tmem38a, Ggt1, Ikbkb, Rnf32, Cdc42se2, Enpp1, Dusp2, Itih5, Ston1, Plec, Orai2, Ifit1bl1, Trat1, Atp10d, Arid3b, Cables2, Adgre5, Map3k5, Nme4, Fbxo27, Pim1, Arhgap29, Flot1, Dusp1,
Ccrl2, Cyp2s1, Itga7, Zfp36l1, Sntb1, Xkrx, Rab11fip4, Rnf144a, Zfp462, Tbc1d16, Psen2, Sytl1, Fndc7, Dcaf15, Dmbt1, Ehd3, Dpp4, Fam222a, Oplah, Slco4a1, Kcnk1, Wscd2, Dnaaf11, Dapl1, Sorcs2,
Sema4f, St8sia6, Grm6, Tent5c, Zc3h12d, Il17ra, 1110032F04Rik, Tbc1d10a, Zscan10, Ppp1r13b, Ly6c1, Itpk1, Cd96, Tob1, Appl2, Acap1, App, Npc2, Dnah8, Pacs1, Tlr1, Dzip1, Galnt9, Eya2, Ly6g5b,
Irf6, Lats2, Junb, Pvr, Msh6, Lrrc27, Fam3c, Lair1, Cyth3, Cpe, Tanc1, Cacnb3, Asap1, Tdrp, Prg4, Lipa, Axin2, Rab37, Ccin, Sp6, Cyria, Pacs2, Aadacl2fm2, Plekhg5, Setd4,
Tlr6, Lrrc1, Wfikkn2, Pde8a, Ugcg, Smap2, Irgc, Treml6, Dnah12, Sh3pxd2a, Igsf23, Nyap1, Slc12a7, Espn, Macf1, Hspa12a, Mfsd6, Fos, Atp1b1, Stambpl1, Ust, Adk, Smpdl3a, Sema4a, Tspan3,
Ramp1, Nacc2, Gm14018, Trib2, Slc16a10, Fas, Cd177, Kcnip2, Map4k4, Lypd6b, Themis, Mctp2, Galnt4, Abtb3, Ddr1, Inpp5a, Jun, Dag1, Acoxl, Adcy6, Adh1, Zswim6, Ebi3, Rassf3, Tpst2

Study: GSE121703
